# MGS153 Human quad Ala expansion in PABPN1 OPMD v ctl PMID Unknown

Organism: Homo sapiens
Source: Enrichr library SysMyo Muscle Gene Sets
Set type: genes differentially expressed in disease samples or models against controls
Resource: http://sys-myo.rhcloud.com/

Up-regulated or higher (43):
- AC239808.1
- ADAM29 (ADAM metallopeptidase domain 29)
- ATF6 (activating transcription factor 6)
- ATM (ATM serine/threonine kinase)
- ATP5MF (ATP synthase membrane subunit f)
- CAMK2A (calcium/calmodulin dependent protein kinase II alpha)
- COA4 (cytochrome c oxidase assembly factor 4 homolog)
- CUX1 (cut like homeobox 1)
- DLGAP4 (DLG associated protein 4)
- EEF1E1 (eukaryotic translation elongation factor 1 epsilon 1)
- FST (follistatin)
- FXYD1 (FXYD domain containing ion transport regulator 1)
- GABARAP (GABA type A receptor-associated protein)
- HSPB6 (heat shock protein family B (small) member 6)
- IGDCC4 (immunoglobulin superfamily DCC subclass member 4)
- ITGB4 (integrin subunit beta 4)
- MID1IP1 (MID1 interacting protein 1)
- MRPL33 (mitochondrial ribosomal protein L33)
- MYADM (myeloid associated differentiation marker)
- NDUFAF1 (NADH:ubiquinone oxidoreductase complex assembly factor 1)
- NDUFS4 (NADH:ubiquinone oxidoreductase subunit S4)
- NEB (nebulin)
- NOX5 (NADPH oxidase 5)
- NUP205 (nucleoporin 205)
- PSMA2 (proteasome 20S subunit alpha 2)
- PSMD12 (proteasome 26S subunit, non-ATPase 12)
- PYCR2 (pyrroline-5-carboxylate reductase 2)
- RNF115 (ring finger protein 115)
- RP11-111K18.1
- RPL29P2 (ribosomal protein L29 pseudogene 2)
- RRAS2 (RAS related 2)
- SLC25A5 (solute carrier family 25 member 5)
- SLC35E1 (solute carrier family 35 member E1)
- SMAD4 (SMAD family member 4)
- SNRPG (small nuclear ribonucleoprotein polypeptide G)
- SPCS1 (signal peptidase complex subunit 1)
- SPTSSA (serine palmitoyltransferase small subunit A)
- SVIL (supervillin)
- TMEM132C (transmembrane protein 132C)
- UBXN4 (UBX domain protein 4)
- USP49 (ubiquitin specific peptidase 49)
- VEGFB (vascular endothelial growth factor B)
- VPS26A (VPS26 retromer complex component A)
